Organism: Homo sapiens
Source: Harmonizome dataset LINCS L1000 CMAP CRISPR Knockout Consensus Signatures
Set type: gene perturbation
Association: gene-gene associations by differential expression of gene A following perturbation of gene B
Measurement: gene expression by L1000 assay

Increased expression (250):
COG7, HSPA1A, HERPUD1, ISG15, CYP4B1, LITAF, CXCL8, TNFSF10, S100P, TNFAIP3, HSPH1, CARMIL1, MSMB, EIF5, RGCC, TSPAN1, MYO1B, GRAMD2B, CALB1, CYP1B1, DEFB1, EIF2S3, WFDC2, CCL20, SLC6A14,
IFIT1, TMEM243, TGFBR2, RGS10, SH3YL1, VAMP8, EPCAM, XIC, CYP1A1, CEMIP, HNMT, CCNG1, ATF3, TIMM22, THBS1, SPRED2, HSPD1, CES1, YPEL5, IFI44L, NEU1, BPIFA1, PITPNC1, CAPG, UBFD1,
MUC16, CDKN1A, LGALS3BP, DNAJB9, SCGB1A1, EPAS1, DHRS9, SNAP25, TACSTD2, AZIN1, RNF167, SLC7A11, NMRK1, MECOM, RSL1D1, FOLR1, MED6, REEP5, AKR1C2, SEMA3C, NFE2L2, NEDD9, TGM2, EMX2, SP100,
STEAP1, BAMBI, NMD3, LAMP3, DAXX, ZNF652, IFI27, PPP1R15A, HOMER1, CSTA, FIS1, PPM1H, HSD11B2, MAP1LC3B, PRNP, DNAJA1, ANXA2P2, STC1, AVPI1, UPK1B, MX1, LBH, IL6ST, FAIM, RMND1,
AKIRIN1, KYNU, TRAM1, RNF125, MARCKS, TSPAN31, RNASET2, IL10RB, ACTA2, PLSCR1, RBMS1, RRS1, ANXA1, NGRN, MNAT1, DCLRE1C, SAT1, IFIT3, TJP2, IFI6, HSPA6, CCNB1IP1, CCL14, ASAP2, MYO1C,
OAS2, B3GNT2, PNO1, ZMAT3, RNF7, ABCG2, CFAP20, H2AC6, NR4A3, PRKCH, NT5E, DNAJB4, MUC5AC, DDIT3, RAB32, ASRGL1, MRS2, NPM1, ATP6V1C1, WFDC1, GPRC5A, IFI44, ATXN1, GUCY2C, BTG3,
GPR137B, GLRX, ZNF277, CDC42SE1, IGBP1, CITED2, EVI2A, CRK, ITM2C, CLDN10, CHMP5, ELOVL2, FZD6, ANXA2, ELL2, STATH, DNAJC6, UBE2B, YIPF5, TIGAR, DAZAP2, SSR3, IFNGR1, HSP90B1, PLAU,
BCAS1, CCL5, SLC2A10, ERGIC3, RASGRP1, OSBPL9, EXOC5, SLC38A2, CTNNB1, CAMK2N1, ME2, HSPA4, MAFF, ASAP1, MRPL18, BFAR, ADPRM, GNA13, TRIP6, DHTKD1, ARPC1B, GPNMB, ATP5PD, DCBLD2, MICB,
LTBP2, UBA6, PHF11, DHRS3, FOS, LPXN, MT1F, CAST, TENT5A, REL, FOSL2, EBAG9, ZC3H7A, STOM, ATP6V1H, TGFA, IFIH1, KLHL24, PPP1R16B, ADAM10, MCC, LMO2, EYA2, PSCA, HIVEP2,
LYRM2, LZTS3, PTGES, QPRT, MPC1, NRBF2, KCNJ15, SMYD2, FAM107A, IVNS1ABP, BID, RND1, ASNSD1, AKAP9, PTK2, GATAD1, EAPP, USP18, WIPI1, CLNS1A, ZNF394, WSB2, TBC1D9, FAM171A1, GREB1

Decreased expression (248):
HMGCS1, RPS4Y1, CXCL14, CDC20, DNAJA3, MAP7, NMU, CHI3L1, SSBP2, RAPSN, EIF1AY, HOPX, IMPA2, BMP4, GAL, SERPINB5, KDM5D, RXRA, NEAT1, SYNM, HS2ST1, TPSAB1, CD163, KRT1, DSG1,
NNMT, LDOC1, FBLN2, KRT6B, LEF1, SCGB2A2, PKP1, CRCT1, TMEM176B, PTP4A3, SPINK2, PCP4, KRT14, FSTL1, CHPT1, SCGB1D2, RAD23B, APOD, MAGEA3, SFN, STK32B, DSG3, KRT16, KANK2, DSC2,
C1QB, C1QA, CD320, FADS1, FASN, GJA1, RGS5, HMGB2, NPY, ACADVL, SLC29A1, CALML3, TMEM158, REEP1, H1-0, JCHAIN, CILP, PRSS3, SPRR1B, PAN2, SKIC2, AKR1B1, NOTCH2, ZSCAN18, SOX9,
RAB8A, CDCA4, ANKRD10, ADCY2, HDGF, COLEC12, SKP2, TWIST1, ZBTB20, AHNAK2, SLURP1, PDGFRA, RUFY3, FOXM1, CA3, ACTC1, PITX1, TGM3, OLFM4, PAFAH1B1, WDR13, GSTT1, C1R, ZEB1, PXDN,
SELENOP, NOVA1, TCF4, NES, VCAM1, SERPINB4, HNRNPR, LMNB1, TMSB15A, GPX3, FGFR1, BGN, UGT2B17, LY6D, CD14, GABRE, MFAP2, AURKB, SPRR2B, CCL19, GATAD2A, IRAK1, IPO9, VPREB3, GNA11,
ZMIZ1, SPON2, ALDH3A2, LMO3, THOC6, KIF18B, SPARCL1, COL1A2, GGA1, SPINK5, BCHE, SUB1, CCNF, TXNIP, TYMS, LMNB2, DHCR7, GPSM2, GNG10, CRAT, CYP26B1, CD36, SDC3, TIMP4, RNPS1,
PLCB3, ALOX12, AKR1B10, SAMSN1, KRT6A, INTS1, G6PD, INPP5A, MAGEA12, CST1, ACSL1, F13A1, NOTCH1, UBE2S, TUBB4B, CAPN15, RNASE1, MAN2C1, GSTA4, COL4A3, PDLIM5, MAGEA4, EPHB3, SLIT2, LAMA4,
S100A2, NR2F6, MMP2, RPA1, SPRR1A, DVL1, HMG20B, HLA-DQB2, NUDT11, MTCL1, AEBP1, IL13RA2, PLXND1, QKI, TECR, MGP, TLE4, COL6A2, SAP30, DNM1, PDGFD, PPL, MARCHF1, PKP3, DAPK1,
BSG, PKN1, NSMF, FABP5, DPYSL2, EMP3, TACC3, TCF7L2, FSD1, ZWINT, CXCL9, TUBA4A, RBPMS, SERPING1, MAGED1, DEGS1, SOX11, CALML5, PTBP1, LRFN4, CCDC86, PRMT3, ERG, RANGAP1, F12,
TMEM176A, DAZAP1, TIMM17B, DDR2, LGALS4, GAS1, TK1, TM4SF4, SRD5A1, ZNF750, EFHD2, P3H2, NT5DC2, CDH17, DLK1, MEOX2, KIF20A, CD34, USP9Y, MEN1, LBR, PLA2G2A, H2AX

Set: CCNC
cyclin C. The protein encoded by this gene is a member of the cyclin family of proteins. The encoded protein interacts with cyclin-dependent kinase 8 and induces the phophorylation of the carboxy-terminal domain of the large subunit of RNA polymerase II. The level of mRNAs for this gene peaks in the G1 phase of the cell cycle. Two transcript variants encoding different isoforms have been found for this gene. [provided by RefSeq, Jul 2008] (NCBI Entrez Gene Database, 892)
Link: https://ncbi.nlm.nih.gov/gene/892
